# Rifabutin-1500 mg/kg in CMC-Rat-Kidney-5d

Organism: Rattus norvegicus
Source: Enrichr library DrugMatrix
Set type: genes differentially expressed in rat or human cells and tissues after a compound
Resource: https://ntp.niehs.nih.gov/drugmatrix/

Up-regulated or higher (327):
Abcf2, Abhd17c, Acaa1b, Acaa2, Acadvl, Acox1, Acsl3, Acsl4, Acsm2, Acss2, Acy1, Adamtsl4, Adh1c, Adi1, Auh, Ak3, Alb, Aldh3a2, Ammecr1l, Anxa1, Anxa5, Ap2m1, Apoa1, Apoa2, Apoe,
Aspg, Atp1b1, Atp5mc1, Atp5mc2, Atp5mc3, Atp6v1a, Atp6v1c2, Bdh2, Bkgd, Bpnt1, Bsg, Calm3, Cand1, Ccdc47, Ccng1, Cd63, Cdh1, Cert1, Chd1l, Churc1, Cisd1, Cmbl, Cmpk1, Cnppd1, Coa5,
Comt, Copb2, Coprs, Cp, Cpd, Cpeb4, Cpn1, Cpt1a, Cryz, Csrp1, Cstb, Cth, Ctsd, Ctsl, Cwc27, Cxxc5, Cyb5a, Cyp2c6, Cyp2e1, Cyp4a8, Dab2ip, Dcn, Ddc, Ddi2, Decr1,
Degs1, Dek, Dennd5a, Dhtkd1, Diaph1, Dio1, Dmgdh, Dnaja2, Dnpep, Dpp7, Dpyd, Dusp3, Dync1li2, Eci3, Egf, Ehhadh, Eif5, Eif5b-ps1, Emc3, Epcam, Ephx1, Eps8, Ethe1, Etnk1, Fabp1,
Fabp2, Fbp1, Fbxw11, Fcgr3a, Fmo1, Ftcd, Furin, Fxyd2, G0s2, Galnt11, Gamt, Gclm, Gda, Gdi2, Gldc, Glmp, Glul, Glyatl2, Gnb1, Golga4, Gpnmb, Gpx3, Grhpr, Gsr, Gsta2,
Gsta3, Gstt3, Hacl1, Hadh, Hadhb, Hao2, Hdac6, Herpud1, Hipk1, Hmga2, Hmgn1, Hnrnpa1, Hnrnpk, Hp, Hp1bp3, Hprt1, Hspa5, Hspa8, Iah1, Id3, Igfbp3, Ik, Ipmk, Ipo7, Irak2,
Itm2c, Kat2b, Kgd4, Kiaa1191, Klf15, Pnp, Lad1, Lamtor2, Ldhb, Lhpp, LOC120101643, LOC120102456, LOC685548, Lrpap1, Lsm14a, Macrod1, Maf1, Man2c1, Map3k12, Map4k3, Marchf6, Mat2b, Mcee, Mecom, Mgst1,
Mif, Mrfap1, Mrpl15, Mrps31, Mrps9, Msl2, Mtarc1, Mtm1, Myh9, Ndel1, Ndfip1, Ndufa5, Nfe2l2, Nherf1, Nipsnap1, Nit1, Nit2, Nnt, Nop53, Npc2, Npm1, Nr1h3, Nr1h4, Nsmaf, Nup153,
Odc1, Ostf1, P4hb, Pabir1, Pah, Pbld1, Pcbp1, Pck1, Per1, Perp, Phb2, Pip4k2a, Plau, Plekha1, Plekhb2, Pnpla2, Popdc2, Ppm1a, Ppp1cc, Ppp3r1, Prdx1, Prodh1, Prodh2, Prss8, Psma1,
Psma4, Psmb3, Psmc2, Psph, Pxmp4, Pyroxd2, Rab11a, Rab11fip5, Rab3ip, Rap1gap, Rbm39, Rbpms, Rbpms2, Retsat, Rhoc, Rmdn3, Rmnd5a, Rnasek, Rnf19a, Rnf5, Rpl10, Rpl23, Rpl39, Rps15, Rps20,
Rps6, Sar1b, Sccpdh, Scoc, Sdhb, Sec23b, Selenof, Selenop, Sephs2, Serp1, Serpina3n, Sft2d1, Shmt2, Slc22a1, Slc22a18, Slc22a7, Slc25a10, Slc25a36, Slc27a2, Slc2a2, Slc37a4, Slc38a2, Slc38a3, Slc44a4, Slc66a2,
Slc6a18, Slc7a7, Snn, Sod2, Sptbn1, Srsf11, Srsf5, Ssr3, Stat3, Stt3b, Suclg1, Tbce, Tfrc, Tgoln2, Thada, Tmbim6, Tmed2, Tmem252, Tmem50b, Tmem51, Tmlhe, Tmt1a, Tns1, Tpcn1, Tprg1l,
Tpt1, Trappc6a, Trir, Tsc22d1, Tspan3, Tst, Ttyh3, Txn1, Txnip, Ube2b, Ubqln1, Ubr7, Ubxn6, Ugdh, UGT1A6, Uhrf2, Upb1, Use1, Uso1, Vegfa, Vps25, Vps29, Wbp2, Wls, Wnk1,
Xylb, Zfp36l1

Down-regulated or lower (273):
Tmem176a, Slc39a8, Son, Psmd6, Spp2, Sostdc1, Osbpl9, Hbs1l, Ppp1r1a, Vim, Etfb, Cx3cl1, Hnmt, Gucy1b2, Ankib1, Cxcl12, Igfbp5, Gyg1, Prlr, Micos10, Agxt2, Ddit4l, Slc35b3, Papss1, Mrps5,
Acat1, Mmp14, Ezr, Nme3, Dhrs11, Lyz2, Babam2, Prph, Med25, Lactb2, S100a4, Slc25a30, Hsbp1, Bckdhb, Slc3a1, Cndp1, Bmal1, Sod1, RT1-Da, Dpys, Mdh2, Gc, Bag1, Hspb6, Atp5f1c,
Ppp1ca, Apoo, RGD1561181, Setd3, Pcolce, Mrpl27, Akr1b1, Osgin1, Isyna1, Proc, Cops2, Chst10, Cbs, Ldha, Rack1, Dcxr, Ppp2ca, Ibsp, Stmn1, Bckdk, Atp5mf, Rida, Pgam1, Ctnnbl1, Aldh6a1,
Mgat3, Coro7, Bri3, Anpep, Uqcrh, Col4a1, Tgm2, Htra1, Slc6a8, Tagln, Tubb5, Cdhr5, Derl1, Echs1, Rbp1, Rpl32, Nme2, Fmo3, Ankrd13c, Aif1, Anapc5, Irak1, Mogs, Pmpca, Hspa4,
Cxcl16, Ctbp1, Polr2f, HIST1H4B, RGD1564906, Pi4ka, Cope, Atp5pb, Fh, Nat8f3, Tceal9, Swi5, Prkg2, Rpl35a, Arl2bp, Vdac2, Eln, Tagln2, Cnn3, Tff3, LOC302085, Nr2f6, Park7, Ctsh, Glod5,
Lamp1, Pklr, Ndufb7, Eef1b2, Chpt1, Gclc, Camk2n1, Get4, Ndufs2, Krt7, Cox5a, Lmcd1, Ndufa3, Rps17, Zeb1, S100a1, Scamp2, Palm2akap2, H1f0, Taldo1, Arid2, Ran, Snx3, Tacr1, Marcks,
Ndufb11, Rps11, Crtap, Nme1, Slc22a2, Aqp7, Atp6v1c1, Cycs, Thnsl2, Amfr, L3hypdh, Lgalsl, Rbbp7, Scnm1, Mpc1, Ppfia4, Slc19a1, Smagp, Alad, Inmt, Tmem183a, Calml4, Atp6v1h, Stau1, Psat1,
Fbxo9, Pacc1, Lyplal1, Sgta, G6pc1, Dynll1, Chchd3, Psmd2, Aspa, Mdh1, Pccb, Rpl29, Dusp7, Cfl1, Cd74, Tmem256, Acbd3, Bach1, Timm13, Psme1, LOC103690178, Pth2r, Apcs, Wsb2, G3bp2,
Atp5po, Ss18, Tmem150a, Csde1, Ndufb5, Nudt4, Msrb1, Nlgn2, Atp5f1a, Umod, Slc7a12, Fth1, Espn, Rnls, Wdfy1, Col6a3, Glyr1, Gatm, Ndufb10, Wdr83os, Fbln5, Sumo3, Alkbh3, Slco1a1, Sat2,
Ripk4, Ube2l3, Rps8, Flna, Mtarc2, Id2, Calb1, Pecr, Armc10, Rps19, Rdh16, Nrep, Sparc, Calm2, Btg2, Dao, Zfp410, Gabarap, Mrps16, Rock2, Cyp51, S100a16, Cox7b, Rps3a, Cdc42,
Hibadh, Rpl12, Crat, Eef2, Hsd11b2, Mrpl41, Mvd, Trappc10, Slc22a12, Alas2, Xylt1, Gbe1, Galm, Defb1, Smad5, LOC690109, Plpp3, Sert1, Snrpel1, Cltrn, Aadat, Esd, Sh2b1
